Gene set: SET
Organism: Homo sapiens
Source: Harmonizome dataset LINCS L1000 CMAP CRISPR Knockout Consensus Signatures
Set type: gene perturbation
Association: gene-gene associations by differential expression of gene A following perturbation of gene B
Measurement: gene expression by L1000 assay
SET nuclear proto-oncogene. The protein encoded by this gene inhibits acetylation of nucleosomes, especially histone H4, by histone acetylases (HAT). This inhibition is most likely accomplished by masking histone lysines from being acetylated, and the consequence is to silence HAT-dependent transcription. The encoded protein is part of a complex localized to the endoplasmic reticulum but is found in the nucleus and inhibits apoptosis following attack by cytotoxic T lymphocytes. This protein can also enhance DNA replication of the adenovirus genome. Several transcript variants encoding different isoforms have been found for this gene. [provided by RefSeq, Oct 2011] (NCBI Entrez Gene Database, 6418)
Link: https://ncbi.nlm.nih.gov/gene/6418

Increased expression (250):
NIBAN1, SERPINA1, EIF5A, TACSTD2, IKBKE, MYBPC1, GNAS, MXRA7, TM9SF3, IFI6, LTF, PLAUR, TARP, CADM1, RELB, TRIM22, MT1X, DHRS2, TFPI2, SAT1, LBH, MT2A, CXCL8, PHLDA1, GSTP1,
IL1RN, MT1HL1, IL32, PSAP, SIRT3, ATF3, LGALS3BP, IL2RG, OAS2, ANXA1, MT1E, ZMAT3, TCN1, MMP7, MT1F, MT1H, H1-0, MT1G, HERC6, MUC5AC, ALOX5, DKK1, S100A11, LGALS3, IFI44L,
OAS1, GABARAPL1, KCNJ16, FXYD3, RCAN1, GABRP, MX1, DEFB1, CDKN1A, SELL, CAPG, SGK1, APLP2, CXCL12, RNASET2, TESC, CREB3L1, BAMBI, IFI27, IFIT1, TSPAN31, COCH, IFIT3, IFIT2, MSMB,
MYL6B, ARPC3, FABP7, TNFRSF10B, ALOX15B, SORD, LCN2, PPM1H, PRF1, CRYAB, CST7, CD3D, GPRC5A, RPS27L, CYP1B1, PLSCR1, UBE2L6, CEMIP, PITX3, CXCL13, FOSL2, MYO1C, SLC4A1, NKX3-1, ACP3,
ARPP19, CLDN10, GREB1, CTSB, CTBS, MAP1LC3B, NPY, BCL2A1, CTSH, CCL5, RALB, TAGLN2, AKAP12, DLK1, RRAGD, ITGAV, MBD1, SLC2A1, CHI3L2, SERHL2, SPATS2L, RAB5B, PDIA3, NPIPB3, IRF9,
R3HDM4, CSTA, SPR, TRIM29, IFI35, RPP38, IFIT5, MKNK2, TCF7, DAZAP2, DRC9, PCP4, KRT5, GLUD1, OPTN, APOL1, ISG20, PRAME, CAPN3, SPIB, ELF3, NIPSNAP1, S100A10, RGS10, ZYX,
ANXA2P2, IGFBP5, GYPC, MME, SH3GLB1, DGKA, P4HA2, RETREG3, SP100, ZNF652, TNKS2, ACSF2, ANXA2, KYNU, FAS, R3HDM2, MAL, CD82, TRIM68, XBP1, PADI2, MUC5B, ALCAM, YIPF1, ALDH7A1,
APOL6, NUPR1, TIMP1, GYG1, SC5D, HSPA8, HEATR1, CTSE, ZNF185, CNTN1, SOBP, IFITM3, MMP9, PTN, HMOX1, SASH3, TRMT2B, CD3E, TPD52L1, KMO, IL2RB, CHI3L1, RAD23B, NCOA4, GPR137B,
CMPK1, FOSB, IRS2, GDF15, ATP6V1F, PRPF4, IFITM1, ACP5, UBB, RAB29, KLK11, BLNK, SLC18A1, DDIT3, CD59, SLN, TLE4, OLFML3, RGS4, COL5A2, CHIT1, AREG, PDGFC, PLAAT4, SP110,
PRKCQ, FUCA1, GDI2, GPNMB, TNFSF10, LARP6, RNF125, RND3, CD81, SLC16A4, CRABP1, SLC2A10, EGR2, GAS7, FAXDC2, NAP1L1, LY75, IFI16, TRIP6, LCK, SLC4A4, GPM6B, RPL36, HERC5, COBL

Decreased expression (250):
FABP4, USP7, ACKR3, TOX3, PCK1, MAP7, CXCL14, DNMT3A, TIMP3, NVL, TSPAN12, COMP, LIMCH1, FABP1, SLIT2, DACH1, GAPDH, ADH1B, PMP22, UGT2B17, KIF14, ITGA6, MMP3, CASP10, AKR1C3,
MECOM, GREM1, NELL2, RGCC, KRT20, DNMT1, ADGRF5, FZD5, NINJ2, ANGPT2, NSD2, ZNF423, ERG, GAS6, CPT1A, EFNA1, EPB41L3, HIP1, CRABP2, KRAS, PIR, SPC25, HMGB3, CLGN, ENPP2,
CTSZ, AGR2, MMRN1, DDX39A, PLPP3, PRKAR2B, ESM1, CEBPA, GNA11, SCGB2A2, SI, CARMIL1, RAPGEF5, COL10A1, KLHL23, RGS5, SPRY1, COLEC12, PNN, SCGB1D2, SLC39A8, PLK1, HMGN5, CALD1, GAL,
LGR4, FAM13A, PPFIA1, TOR4A, COL11A1, CLEC2B, MKKS, INSM1, LAPTM4B, HNRNPM, SEPTIN10, LGR5, BCHE, LRP5, CBX1, POLG2, KIF23, BRD2, MEP1A, MUC2, TENT4A, FRZB, AKR1C1, PKP2, CFH,
RNASE1, HEPH, PLAT, TNFRSF17, MYCN, BRD4, AGAP1, DLGAP5, NQO2, MFAP5, CLC, LGALS4, KCNN2, RXRA, TFDP1, NAA15, PDLIM3, CUL4A, PPARG, EIF4G1, PDGFRA, ELP1, SEMA6A, TM4SF20, NDC80,
TAGLN, TGFBR2, RPS6KA5, KIF20A, FASN, EGLN3, SLIT1, KLF13, IARS2, TPD52, LUC7L3, LOX, CD93, KHDRBS3, IPO9, MLLT3, SDC2, NARF, FBLN2, BAD, OLFM1, DTYMK, VCP, OIP5, SPAG5,
RAD51AP1, BTBD3, KIF18A, SMAD6, ASPN, ANKRD11, SMAD7, CD36, PRDX2, CDCA3, CLEC3B, MFAP2, ROCK1, COX17, HMGB1, LRRC1, AKR1C2, SRSF10, SETBP1, ST6GALNAC5, FAM120A, ECT2, HMG20B, THBS1, HSPA2,
GUCY2C, MYH11, DDHD2, CCL13, DCLK1, CST6, WASHC5, CHP2, TFAM, ACTN4, MYO6, CRY1, EFNB2, BCAT2, AOC3, BMP6, PROCR, HPCAL1, MYO5C, ERBB4, FASTKD1, SYNJ2BP, GSE1, SMYD3, CEP350,
SKIC2, INSIG2, ISOC1, TFAP2A, PRPF8, PLCB3, SLC3A1, MCAM, FST, ADIPOQ, PANK3, FUT1, SPON1, ST3GAL1, ICAM4, TCERG1, ACYP1, TDP2, PUM1, SREBF1, DCAF10, FOXF1, PAPSS1, PLPP2, TMEM204,
MMD, AMDHD2, FLT1, PUF60, MANEA, LEPROT, TBC1D9, MFHAS1, REG1B, PAPSS2, INHBA, PRPF3, ENO2, EXT1, MMP10, MTA1, TARDBP, BAG6, NCOA6, DNAAF5, C2CD5, PMM2, RUNX1T1, NEIL3, GTSE1
